Organism: Mus musculus
Source: Enrichr library RummaGEO DrugPerturbations 2025
Set type: genes differentially expressed after treatment with a drug or compound
Resource: https://rummageo.com/

Down-regulated or lower (902):
Hr, Cnga3, Oprm1, Col18a1, Prdm2, Tnfsf9, Tarbp1, Hes6, Znrf1, Gucy2d, Kif1b, Slc39a8, Slc18a1, Rab11fip2, Tfam, Metrn, Zfp687, Lima1, Fnbp4, Rgl1, Kalrn, Ccdc148, Mtss1, Eed, Iqsec3,
Cenpl, Celsr2, Gna13, Sart1, Rasl12, Ankrd40cl, Kcnk5, Dcn, Gpr137c, Traf3ip2, Mob1b, Sphk1, Zpbp, Cenpn, Klhl15, Slc20a1, Grk1, Tedc2, Rragc, Hnrnpab, Ctsk, Pygo1, Zmiz1, Usp29, Son,
Pfkfb4, Svopl, Lmnb1, Hnrnpul1, Smad5, Spon1, Oaz3, Atp5mf, Npr2, Jmy, Eif4e1b, Susd2, Gfod1, Orc1, Msc, Tube1, Sppl3, Zgrf1, Pank1, Aggf1, Grm6, Capn5, Dixdc1, Btg3, Vsx2,
Ovgp1, Acss3, Dusp16, Ccl24, Epha5, Kank3, Ncoa1, Sec22c, Scin, Mn1, Zfp335, Aopep, Yars2, Ap3b2, Luc7l, Celsr3, Map4k2, Reep6, Alyref, Glb1l, Prkg2, Tmcc1, Syt13, Chfr, Abhd17b,
Cemip2, Zbtb37, Furin, Itpkc, Usp22, Fam241a, Ccnl2, Cdc14a, Ripor3, Smdt1, Pde10a, Ier5, U2af2, Sec16a, Or2k2, Foxo1, Map3k19, Spc24, Tdrkh, Rgs4, Armc5, Grip2, Proser1, Tmpo, Spata24,
Aloxe3, Tars3, Eif2ak3, Fyn, Rras2, Ptpn14, Gramd2b, Or5i1, Pik3ip1, Emp2, Arhgap33, Orai2, Dusp10, Vasn, Ubl5, Tmem183a, Inpp4a, Spred2, Bbof1, Ing4, Diaph3, Galnt13, Adra1d, Dennd2a, Ube2t,
Pxdc1, Hoxa7, Snx29, H3c13, Srsf5, Atp10b, Foxp4, Gas2, Xrcc3, Stimate, Thoc5, Cracd, Gja5, Gsg1l, Zfp69, Pias2, Morn1, Taf5, Zfp106, Nlgn3, Apbb2, Mms19, Rsad1, Adgrg3, Xbp1,
Yy1, Proser3, Cdh13, Atf1, Rad54l, Rps6ka5, Ankrd55, Pdss1, Ccdc117, Lrrc75a, OR6J1, Kcna2, Muc6, Hspa14, Dsg2, Tef, Xylb, Ncapg, Rgs7bp, Myo10, Nopchap1, Zbtb5, Tfr2, Ahr, Six3,
Gpr3, Tsr1, ZNF251, Pard6b, Nxn, Atp5mc3, Leng8, Armcx6, Rab2a, Glrx5, Ccni, Mxd4, Greb1, Clip2, Wfikkn1, Orm1, Actn1, Epb41l1, Plekhb1, Slc12a8, Alkbh1, Tmem216, Spdl1, Or51i2, Btbd9,
Nim1k, Optc, Asb14, Zfp112, Unc79, Lars2, Srrm1, Otud7a, Ppp2r2a, Zc3hav1, Hdac7, Trim9, Per1, Slc25a13, Wfs1, Fam13b, Cox7c, Chrnb2, Fam161a, Pabir1, Usp49, Trim63, Krt18, Vgll4, Cecr2,
Mybl2, Csdc2, Cdc42bpg, Phkg2, Tnn, Farp1, Slc35d1, Zkscan7, Gcc2, Mnt, Mpo, Sccpdh, Srsf2, Gmeb1, Pex11g, Hinfp, Spock2, Gtpbp6, Ppp3cb, Srsf1, Cenpk, Zfp410, Rere, Mast1, Odc1,
Uqcc5, Rtbdn, Nphp3, ZNF566, Csrp1, Rhbdl1, Il6ra, Prrc2a, Fan1, Slc22a3, Ndc80, Fzr1, Slc43a3, Ddx6, Sall2, Nlk, Relb, Brsk2, Jazf1, Chml, Sec11c, Tnfaip2, Cttn, Ndel1, Dusp2,
Catsperg2, Prdx5, Gja1, Mnmip1, Pcnx3, Cit, Thap12, Gpx2, Smg5, Dlec1, Adgre5, Kcnj10, SIAH1, Med14, Gata2, Nphs1, Dctn2, Pla2g12a, Necap1, ZNF438, Ckap2l, Mcam, Dot1l, Klrg1, Ankef1,
Bcl9l, Cers6, Fndc10, Btf3l4, Zfhx3, Ppfibp1, Paxx, Wfdc3, Shld3, Or6s1, Dazap1, Fryl, KIF4A, Khdrbs2, Usp7, Cnksr3, Arl2bp, Ctsl, Gabpb2, Ppp2ca, Cntn3, Bmp1, Fbxl12, Ankrd50, Med4,
Nt5dc3, Tor1aip2, Thsd7b, Patl1, Uba6, Ano8, Ctnnd2, Sacs, Tssk3, Comp, Strn4, Ctsg, Pcnt, Spag1, Gm527, Pole2, Smad7, Ankub1, Lsmem2, Usp46, Cln6, Sh2b1, Spc25, Pdlim4, Kras,
Tbc1d31, Kif21b, Ramac, Arhgef26, Arhgef4, Ccnyl1, Gnb2, Uhmk1, Mcl1, Mdfi, Gcnt2, Mmp11, Stk32b, Cxadr, Kbtbd2, Abhd13, Ccdc38, Rfc3, Hic2, Tsc22d1, Cep55, Stx5a, Kmt5b, Twf1, Rgsl1,
Cdk13, Fbxl19, Mmaa, Kctd11, Zfp667, Tfip11, Clcf1, Zmiz2, Ppef2, Ablim2, Upk1a, Baalc, Srsf7, Atxn7l2, Or51e2, Akt3, Hsd3b7, Zfp1, Oscp1, Mia2, Sidt2, Cenpc1, Tmem128, Man2a2, Dip2a,
Ghdc, Ccdc73, Lrp2, Slc25a16, Sqle, Edem1, Ceacam20, Ms4a12, Myct1, Cox6c, Srcap, Cdadc1, Crocc, Spo11, Bltp3a, Hnrnpdl, Cramp1, Pip4p1, Rpl5, Epop, Clk2, Cep170b, Hhex, Rufy3, Grb10,
Lhpp, Fem1b, Mob2, Pid1, Fbxw10, B4galnt4, Slc24a5, Zmym1, Scara5, Cdkn1b, B4galt4, Cox6b2, Nusap1, Mark3, Or9a2, Dennd4a, Caap1, Ttc39c, Cpd, Esyt3, Appl2, Nrip1, Bcl11a, Wnk1, Gdf3,
Lyl1, Shb, Slc9b2, Aqp11, Sprtn, Crtc3, Frs3, Sh3d19, Usf3, Eif4ebp2, Ing3, Gata1, Klhdc7a, Stim1, Isg20l2, Gpld1, Chrna5, Mlph, Perm1, Mars2, Zfpm1, Kbtbd12, Adam19, Itga2, Prdm16,
Tle2, Jam3, Arhgap17, Rab11fip5, Tanc2, Sertad2, Slc7a6os, Hacd4, Tll1, Celsr1, Begain, Setd7, Tesc, Dnaaf8, Sapcd2, Nxnl1, Lrig1, Cdk1, Dhdh, Arhgap19, Adamts10, Map3k9, Nfatc3, Tyw3, Arhgap32,
Proser2, Vamp3, Txnrd3, Mtm1, Fgf2, Rnf126, Fam193b, Ankrd16, Cars1, Scn4a, Rin1, Dnai4, Srp9, Myh10, Myh7, Garin1a, Plekha4, Lmo2, Sf1, Rimbp2, Dnajb12, Ssbp3, Ddb2, Ing2, Mettl17,
Ccdc187, Olfm2, Sema6d, Hnrnpu, Mphosph9, Phyhd1, Pcyox1l, Parp4, Btc, Prelid3a, Pde4d, Cabp5, Upf1, Lrrc56, Brpf3, Cdca2, Fbxo5, Kcnk3, Kctd9, Xpo6, Map2k7, Cytip, Pkd1, Kif5c, Slc25a47,
Arl8b, Gprc5a, Grid2ip, Epn1, Ankle1, Cpne2, Med12l, Smarcd1, Rara, Tbc1d12, Mrpl23, Wdr38, Pfkfb1, Fancf, Dnase1, Col27a1, Acsl1, Vcpip1, Pnpla2, Slc23a2, Ubn1, Ank1, Marchf5, Vamp2, Ccnk,
Sh3bp2, Ptprn, Pank2, Zfp865, Ankrd52, Best1, Gch1, Grb7, Mss51, Ark2c, Rttn, Tbc1d25, Trps1, Slc6a1, Tnfsf15, U2af1l4, Pitpnm2, Hsd17b14, Islr2, Gpnmb, Dynll2, Olfml2a, Epha7, Zfp354c, Maz,
Chst14, Tmprss11d, Usp35, Atp6v0a1, Bri3, Rhobtb2, Mfap3, Zcchc12, C8a, OR11L1, Tmem217, Rmdn2, Plcxd3, Cdkl5, Zbtb21, H1f2, Abca2, Optn, Ska3, Ccdc138, Slc17a5, Tesmin, Zc2hc1c, Wipi1, Ift74,
Herc2, Kl, Kmt2b, Kmt2d, Gngt1, Ubqln2, Tgfb1, Msh4, Nqo1, Tmem176b, Fzd6, Wee1, Rskr, Fip1l1, Epc1, Spindoc, Micall2, Romo1, Atxn2l, Lactbl1, A1cf, Tjp3, Frrs1l, Osgin1, Deptor, Ube2d2a,
Supv3l1, Lig4, Gna12, Rab5a, Riok1, Lhfpl5, St6galnac2, Cadps, Mxra7, Zfp467, Bcl10, Cyp39a1, Hmgxb3, Maml3, Zfp341, Chmp4b, Upf3b, Crls1, Adgrg5, Mppe1, Mfsd8, Cdon, Tbx4, Arih2, Usp12,
Prss50, Mroh2a, Rcan1, Dzip3, Vgll3, Slc16a10, Pprc1, Zfp319, Spata21, Agap2, Kat7, Gtpbp2, Shf, Col25a1, Mlxipl, Gfi1b, Fmo2, Adora3, Spaar, Lef1, Fcgbp, Cdk5r1, Sh3bgrl2, Sorbs3, Efcab8,
Gba2, Ube3d, Elk4, Efhb, Mapk8ip3, Bbc3, Klhl5, Frat2, Asap2, Cdh24, Cox11, Rwdd3, Ccng2, Senp2, Myh7b, Acbd3, Cpeb3, LTO1, Fam184b, Card6, Atg16l1, Oxtr, Specc1l, ZNF777, Btk,
Klf1, Atp2b2, Cfap96, Klhl35, Capn6, Zfp592, Fus, Gabarapl1, Ube2q1, Cnnm2, Onecut2, Arap3, Mmp16, Slc38a5, Psip1, Nek3, Polq, Tmem132d, Ephb2, Smim36, Grik4, Pabpn1, Urb1, Atg2a, Ppp1r3e,
Cbll1, Map4k3, Rabggtb, Megf9, Rap1gap2, Sez6l2, Srsf3, Ltb4r2, Tmem161b, Muc13, Rexo1, Dffb, Grk5, Fes, Nsl1, Mpzl1, Map3k3, Kbtbd4, Mtmr10, Fktn, Hic1, Mafg, Kirrel3, Kctd1, Hipk4,
Cdc45, Zfp36l2, Susd4, Sdsl, Top3a, Pak1ip1, Calhm4, Tex13b, Unc5d, Tex30, Sh3rf1, Sbf1, H1f0, Cyth3, Socs6, Thra, Bud31, Cic, Eif4g1, Adora1, Hecw1, Tvp23a, Gorasp1, Stt3b, Ager,
Myrf, Slc1a2, Fbxo32, Mideas, Asah2, Csnk1d, Nemp1, ZNF189, Parp6, Camkmt, Pcolce, Itpkb, Ccr9, Prr15l, Ksr1, Eogt, Carns1, Snrpa1, Ptk6, Chadl, Grifin, Pbx4, Irf2bpl, Spef2, Agbl4,
Zscan25, Traf6, Degs2, Ube2d1, Nisch, Gja8, Trib2, Scn8a, Inpp5a, Fxyd7, Nsmaf, Irak1bp1, Tmeff1, Map3k10, Irf2bp2, Herpud2, Nr1h2, Adgrv1, Gpbp1l1, Zbtb39, Csad, Dmtf1, Tbx6, Kcnab1, Hnrnpl,
Tmem82, Aqp1, Ceacam19, OR12D3, Tpx2, Snrnp70, Pde4b, Slc38a2, Lrrc8d, Gtf2h5, Golph3, Ttll3, Ido1, Lzts1, Sv2a, Cdh2, Elmod2, Nufip1, Lefty2, Fam114a1, Bach2, Pkn3, Acin1, Hoga1, Cab39,
Cst6

Gene set: GSE139948 3 V 6 METFORMIN MOUSE
Study: GSE139948
